GSE174362 1 V 0 ORIDONIN MOUSE
Mus musculus, Enrichr library RummaGEO DrugPerturbations 2025

Study: GSE174362
Set type: genes differentially expressed after treatment with a drug or compound
Resource: https://rummageo.com/

Down-regulated or lower (15):
Chn1, Creb3l4, Crip2, Dctn3, Dpy19l2, Fgf3, Fitm1, Fth1, Nucb2, Ptgds, Ptprcap, Ptpru, Recql4, Srms, Zkscan4
